# Zz-Type Zzz3 Atac Complex-Mediated GSE100009 4

Organism: Homo sapiens
Source: Enrichr library RNAseq Automatic GEO Signatures Human
Set type: genes differentially expressed between conditions of a GEO RNA-seq study

Up-regulated or higher (250):
CCDC80, HMG20A, IFT46, C1orf216, ATXN1, KCNJ14, SAR1B, EFCAB14, TATDN3, SLC39A7, DNAJB9, PROX1, CCDC69, RABL6, HERPUD1, MFGE8, YPEL5, SIK2, CCPG1, LGMN, MYORG, CRY2, SUPT5H, ATP6V0D1, TLR3,
RNF146, SF3B1, CLEC18A, GBP3, EIF4HP2, LIMK1, FCHO2, ASB2, ADD1, MAPRE2, SLC16A6, LRRN4CL, HLA-B, MTF1, C12orf76, SGK3, ZFP36L1, DCAF5, FAM168A, WBP1L, WDR48, TMEM59, HTT, TECPR2, HLA-C,
NIPAL2, CASKIN2, PRICKLE2, KLHDC3, EDC3, KAT14, BCL2L13, ASB13, MANSC1, PLEKHH1, SDF2, CCDC28A, NEB, ZER1, GNS, DNASE2, PLD3, SLC48A1, CLN5, UBC, UBE2Q2, MOAP1, RIT1, TMC7, IRAK2,
TGFB3, CCDC127, RNFT1, LMBRD1, PSAP, LIPH, CYB561D1, STAT3, ECM1, CTRB2, TNIK, DHRS7B, ATG101, VPS37B, RESF1, SMPD1, PAGE2B, FANK1, KLHL26, GNL1, PLPP5, SYNJ2BP, TRIM52, NKPD1, ZDHHC11,
RETSAT, OSMR, KDM6B, FBXL18, TPP1, SMCR8, ITM2B, PSEN1, HLA-E, PPP1R37, GOLGB1, SATB1, PCMTD1, MKRN1, ASAH1, OOEP, TNFSF15, CTSF, TADA2B, PLEKHO2, TMEM184B, HSPB8, PBXIP1, BMAL1, CCNG2,
NUTM2D, GTF2B, KDM4B, CCNP, ZNF92, BAIAP2, IL13RA1, TAS1R3, UBE2O, MTMR14, FBXO10, SEL1L3, TBC1D10A, ZBTB40, UBTD2, CBX7, MED15, TRIB1, IQCE, RPRD2, CCDC90B, CASP7, MAGEA10, MLLT6, GABARAPL1,
PLEKHA8, MIA3, SLC40A1, OSBPL7, PLA2G15, MR1, AQP1, FHIP1B, COL6A1, ATP6V0E1, RMND5A, ALDH3B1, FERRY3, RNF19A, XKR8, DDX24, SLC38A7, B4GALT1, EDRF1, PRCP, ZNF540, SEMA6D, ATOSB, MEF2D, BAHD1,
MIMS2, KLC4, CPEB4, MFAP2, TBC1D20, MPZ, USP11, ARPC3, BSDC1, LMBR1L, AKR1A1, MKNK1, ZNF770, EIF2AK3, GRN, KLHL24, SERINC3, ARL6IP5, USP30, CTNND1, SLC26A11, CFAP44, CROT, CHURC1, GLG1,
PGM2L1, CSRNP2, VPS18, ELF1, ASMTL, RNF149, NCSTN, IFNGR1, DGCR2, ADGRE5, COX7C, ANO3, ZMAT3, KLF4, IST1, C22orf39, RO60, FKBP15, TGFBR3, IQCB1, DUSP16, SLFN5, SLC35D2, PRKAB2, STX6,
MGAT4B, SKI, DNAJB5, ITGA5, IL6ST, STX12, TULP3, SLC25A5P5, SPATA2, AP5Z1, ANKRD40, KIAA0319L, BDH2, SCYL3, ADAM17, ADAM19, SPTBN5, PLK2, DEF8, TRAPPC6B, LSM14B, BRK1, TMEM91, MAP7, TMED5

Down-regulated or lower (250):
DOCK10 GINS2 ANKRD36 KRR1 PRMT1 RP11-345J4.5 SAPCD2 CKAP4 RFC4 BOP1 FBXO38 SGMS2 RPL5 ELK3 ZYG11A EIF3K TAF9B CIP2A DSN1 TRIQK RPA3 TMPO RPL11 KNL1 TSNAX
FAABTP PPAN EPHB4 SGO2 TFB2M IRAK1 CDC7 EEF1G PSMA7 SNRNP25 RPS7 TCEA1 ZC3H15 NDE1 RPL12 MRPL12 NDC80 DDIAS CA2 DHFRP1 RPL17 TMEM168 RPS3 ARHGAP29 AC012314.2
UTP20 RPL8 ARPC1A POLA2 DMXL2 IMPA2 DPP9 THUMPD3 PKMYT1 HNRNPA1L3 AC012314.1 SPIN4 SMAD5 CDK8 CHML RPS15 RAB29 IGF2BP2 MYO1C HMBS KNSTRN SRM SLC25A10 TCAF1 HSP90B2P
HORMAD1 NDUFAF8 RPS27A RPL38 PCLAF FUZ TUBG1 TMEM97 TKFC SEPTIN11 DMC1 ARHGEF39 HSPA8 GTF2H2 ALG10 DNA2 MYBBP1A MRPL3 NOC2L C1QL1 RPL32 RPL35A WDHD1 ABI2 HNRNPA1
USP5 PRMT6 EXOSC2 EPHB2 PFAS TXNDC5 CAMK4 TOMM22 TCF19 SRRT RAI14 POLR1E BOLA2B ASL AC012314.5 HNRNPD PABPC1 PTGES2 RUVBL2 SSRP1 NSA2 RPS8 RACK1 SSNA1 INPP5F
FBF1 BRI3BP GPN3 NUDC CCT7 PPAT RPL26 RRS1 MRPL9 AC012314.3 CERS1 CEP57L1 MTHFD1 DFFA RPL27 GPR37 RPS6 TEDC1 RPL23 SLC25A40 HRAS RNASEH2A P2RY1 NUCLEOLIN AC012314.6
SMC4 HNRNPH1 CARNMT1 KDELR3 C19orf48P ZNF704 HAUS6 RNGTT HS2ST1 PAK2 DEPDC1B RPL36A MTG1 RPL34 PABPC4 CDKN2C NDUFAB1 DUT CD9 E2F1 CXCL2 HMMR RPS9 RRN3 AC012314.4
RPL37A CMC2 PRR11 G2E3 BOLA2 EIF3F ALG14 MRPL23 DYNC2I2 RPS3A RPL14 DBF4 STMN1 VARS1 CCT5 SLBP PSRC1 FADS1 DSCC1 MRPL37 RPL29 PYCR1 ASRGL1 TCAF1P1 CPNE3
PRIM1 CDT1 PLAC8 CH507-9B2.1 FOSL1 RPL6 RTEL1 PSMB6 NHP2 APLN UBE2S IVNS1ABP E2F8 RPL9P8 CTD-2116N17.1 SF3B3 SRSF1 SSR2 POMZP3 WSB2 PCBP2 RPS24 RPS10 SPDL1 HGH1
CCNF SRFBP1 CERS2 RNASEH1 CCNA1 TMOD2 HMGA2 RPS26 NPM1 PPM1E POLR2E FAR2 NDUFA8 NRG1 ARHGAP11A POLQ SRP9 PCNA DNMT1 RPL9 RPL18A CCNA2 SNRPC H1-10 RPS4X

Study: GSE100009
